Organism: Homo sapiens
Source: Harmonizome dataset Carcinogenome Chemical Perturbation Carcinogenicity Signatures
Set type: small molecule perturbation
Association: gene-small molecule perturbation associations by differential expression of gene following small molecule perturbation
Measurement: gene expression by L1000 assay

Increased expression (5):
MAMLD1, CEBPD, FCHO1, TIPARP, COMP

Decreased expression (10):
KIF14, COG2, NPDC1, NGRN, DNAJA3, CRK, TNIP1, XPNPEP1, EIF3I, RGS2

Gene set: CRCGN015_MCF10A.WT.HP_24H:B18
beta-naphthoflavone 11.11 um perturbation at 24 h in MCF10A.WT.HP (Carcinogenome)
